Silenced gene: PNPO
Species: Homo sapiens
Database: CM4AI KOLF21J CRISPRi Gene Perturbation Atlas, Harmonizome

Up-regulated genes (264):
ABCB1, ACOT1, ADAM18, ADAMTSL3, ADH1B, AKR1C2, ALG10B, ALKAL1, ALPG, APLNR, APOA1, APOL6, ASB11, ASGR2, ATOH1, ATOH8, ATP6AP2, ATP6V1G3, BAHCC1, BANF2, BCLAF1, BEND2, BEND5, BFSP2, BMP5,
BTBD16, BTC, C2CD4D, C8orf48, CAMK2B, CARD8, CASKIN1, CCDC116, CCDC12, CCDC126, CCDC159, CCKBR, CCNP, CD226, CD300A, CD300E, CD33, CELF6, CEP295NL, CFAP47, CHRM3, CHRNB3, CHST3, CHST5, CIMIP4,
CIT, CLEC12A, CLEC20A, CMPK2, CNN2, COL6A5, COMMD5, CRHR1, CSNK2A3, CTCF, CYP2C9, CYS1, CYSRT1, DCST1, DDX11, DDX50, DEFB135, DEPP1, DGAT2, DLX3, DMD, DNAAF1, DRGX, DSPP, DUOX2,
DUSP15, DYDC1, DZIP1, EDAR, EPPIN, EXOSC1, EXTL1, F2RL3, FAM25A, FAXC, FETUB, FFAR2, FGF10, FGF16, FGF3, FIBIN, FOXA2, GADL1, GALR3, GASK1A, GATA4, GFRA3, GGTA1, GIMAP4, GIP,
GJB3, GLCE, GNAT3, GP5, GSTT2B, GUCY2F, HGFAC, HLA-DOB, IL5, IMPG2, INPP5F, ISL1, ISLR, ISLR2, KCNH3, KCNK7, KLF4, KLK6, KNG1, LDHB, LHFPL7, LILRA6, LRRC20, LRRC43, LRRC71,
LST1, LY6G6C, LYPLA1, MAGED4, MAMLD1, MC5R, MEPE, MGAT2, MIA3, MPP4, MPZ, MR1, MRC1, MROH8, MS4A6E, MUC17, MUC22, MUSTN1, MYF6, NANOS3, NANS, NAT14, NCR3, NDP, NPAP1,
NPDC1, NPIPA8, NPIPB15, NPR3, NRSN1, NUDT18, NUTM2F, OAZ3, OLFM4, OOSP1, OPRK1, OR10G3, OR2AG1, OR51A4, OR52E5, OR56A3, OR8D4, OSTN, OTOP2, PCDHA7, PCDHGA2, PDF, PGA4, PIK3C2G, PLAAT4,
PLAUR, PLEKHA7, POU2AF1, PPP1R14C, PPP1R14D, PRRT1, PRSS51, PRSS55, PSMA8, PSMB7, PTCRA, RAB7B, RAD23B, RERGL, RGPD4, RHBDD1, RILP, ROBO4, ROPN1B, SAG, SCN2B, SCRT2, SEPSECS, SERPINA11, SERPINA5,
SEZ6L, SH3TC1, SLA, SLC22A13, SLC38A3, SLC39A4, SLC40A1, SLC9D1, SMIM22, SMIM5, SNRNP25, SNTN, SORCS3, SPATA31H1, SPDYA, SPHK1, SPINK4, SPINK9, SPMIP1, SPMIP7, SPRR2F, SRGAP2, SRMS, SRPK3, SRRM5,
STAB1, STK32A, STPG1, STRIT1, TACSTD2, TAF7L, TCF21, TDO2, TEX36, TEX38, TIAL1, TLE1, TLE7, TLK2, TMEM132C, TMEM132D, TNFSF8, TPPP, TSPAN8, TTLL8, TXNDC8, UBE2L5, UFSP1, UQCRC2, VCX3A,
VN1R2, VSIG10L2, VWA3A, VWC2L, WDR64, ZACN, ZC3H11D, ZC3H14, ZCCHC10, ZNF136, ZNF570, ZNF705D, ZNF862, ZPLD1
